Organism: Homo sapiens
Source: Harmonizome dataset LINCS L1000 CMAP CRISPR Knockout Consensus Signatures
Set type: gene perturbation
Association: gene-gene associations by differential expression of gene A following perturbation of gene B
Measurement: gene expression by L1000 assay

Increased expression (249):
S100A8, ATP6V1D, S100A9, SYNGR3, ANXA3, CA2, CXCL8, PI3, SLPI, S100A7, MAL, KLK10, KLK11, S100A12, MNDA, WDR7, BCL2A1, GZMB, NKG7, PRF1, COG7, FOSL2, PSAP, LTF, GZMA,
RARRES1, OPTN, CLCA4, MT1X, GUCY2C, NCF2, ERAP2, TFF1, CSTA, PLBD1, RAB11FIP1, KLK13, IL1R2, KRT13, GLUL, TARBP1, LY96, H2AC6, SCNN1A, SERPINB4, CDKN1A, SERPINB1, SLC2A5, FXYD3, PROM1,
SLC4A1, GZMH, SFRP1, PLAUR, DHRS9, GPR65, RNF167, PIGP, GM2A, HBB, KRT15, CSRP3, SELL, HCK, LDB3, ALDH1A1, FGL2, CD59, ETHE1, LCN2, TNFSF10, MMP12, F2RL1, PADI2, PDZK1IP1,
SERPINB3, KRT81, MCL1, NEBL, TARP, FZD6, CX3CR1, CD55, MUC5B, C1orf54, FCN1, LY6D, GNA13, IL32, TMPRSS4, BMP4, CXCL10, CXCL5, FYB1, TCN1, STC1, SLC2A1, KRT6A, GREB1, MS4A6A,
CST7, SERPINB8, RASGRP1, CD14, SLC6A14, AIF1, PRKCQ, MAP1LC3B, ACTN1, TNFAIP3, RSL1D1, CD86, ALCAM, IL1RN, FOXG1, PTGER4, CTSS, ABLIM1, TNFAIP2, PLP1, MYBPC1, EDN3, KYNU, DNAJB9, MSRB2,
ALDH7A1, SIRPA, CSF3R, DEFB1, CDH3, CLDN7, GNLY, MT2A, GLIPR1, KPNA4, CSGALNACT1, DAZAP2, CSF1R, GYPC, SYT1, PRKCH, DLST, CADM1, GPM6B, GDI2, CCL4, KLK12, H2BC5, TSPAN31, CALB1,
GDE1, BANK1, GAB2, ALAS2, AREG, YPEL5, VSNL1, MGAT4A, FPR1, PEA15, IL1B, POLDIP2, ACP3, RELB, PAK1, HBEGF, PRAME, PITX1, DNAJC7, RGS4, AKR1B10, ISG20, ADAM10, FAS, KIFAP3,
CPD, ATF3, MT1G, IRF1, ITGAM, RCAN1, SLC12A2, DNTT, GCA, CCNB1IP1, EXOC5, LCP1, NCOA4, CCL5, CAMK2N1, B3GNT2, TPBG, BCL3, NMD3, GZMK, KLK8, DRC9, GIMAP4, CX3CL1, ALOX5AP,
BCL6, FCER1A, STK38L, ASXL2, MAPK1, GCH1, RANBP9, NAB1, GOLT1B, DLD, RGS10, KLF5, CYBB, P2RY13, MT1H, MT1HL1, REEP5, CCNG1, AHSP, ERLIN2, ZNF185, TSC22D1, ALDH5A1, RNF130, STX12,
WDR47, MFSD1, JPT2, CREG1, THEMIS2, CA8, CLDN8, GFPT2, MYRF, TIMM9, ACTG2, AOC1, NMRK1, AP1S2, FABP7, ASH2L, ADAM19, SERPINB9, HSPA12A, ADA, POPDC3, SERPINB2, ZYX, ZBED2

Decreased expression (249):
CXCL14, SSBP2, COMP, ZDHHC6, TPSAB1, AEBP1, STK26, MAP7, SPINK1, PDGFRA, TNC, FST, ELN, CPB1, KCNS3, TXLNA, FRZB, PLAAT3, SPRED2, DDX39A, DYNLL1, ITGBL1, DCLK1, GNG11, PMP22,
ASPN, LY6E, ADIRF, SKIC2, CCL19, PTP4A2, SLIT2, COL4A3, DEGS1, MET, MYH11, TIMP3, RPS4Y1, HOXC10, SLC29A1, ADH1B, ADGRF5, GGCT, CTNNAL1, IFI6, BGN, MELK, ISYNA1, ARHGAP29, EMP3,
FBLN1, EML3, ACSL5, LRRC15, ITPR3, FBLN2, CYP1B1, LUM, TCTA, MAF, DKFZP586I1420, TGFB3, NVL, MXRA5, HMGN5, IGFBP1, CD52, TSPAN12, FADS1, PDGFC, FASN, KANK2, PLK1, IPO13, FOXM1,
COL10A1, MICALL2, SEPTIN10, AKR1C1, SERPING1, RAPSN, NPM3, BRCA1, SORBS2, TOB1, NINJ2, COL14A1, RAMP1, CD320, NSD2, AXL, COL2A1, SQLE, RNASE1, PPP1R14B, PPP1R3C, LRFN4, MTARC1, SLC75A1, TRAF5,
PLCB3, TBL1X, SLC37A4, PCOLCE, BUB3, AQP3, ANP32E, HMGB2, HNRNPD, CCL21, JUND, GLS, APOA2, PLEC, ARHGEF40, KIF18B, MXRA8, GAL, CCNF, SORBS3, SQSTM1, VPREB3, PNN, PDGFRB, GGA1,
HNRNPA2B1, DACH1, CPA3, ENPP1, LDOC1, TACC3, MCM5, AKR1C2, CGA, FARP1, LAMP5, PTGDS, REX1BD, ZBTB18, NAA40, BANP, RAD21, LIMCH1, SKP2, P4HTM, LGR4, ATP1B1, HAUS3, CPS1, TBCD,
SLC20A1, TNK2, MTA1, LUC7L3, IRX5, NPY1R, PTGES2, REC8, NOTCH2, EPCAM, TARDBP, TSPAN4, PBX3, CYP51A1, ATP5ME, JCHAIN, NPEPL1, APOB, SCRG1, ATG4B, LMNA, SOWAHC, TMEM158, MLLT3, GNAS,
KCNE4, POSTN, SPINK2, DCN, SLIT1, DCAF15, PNISR, MAOA, SCD, SIKE1, LSS, U2AF2, HNRNPM, GUSB, COLEC12, INSM1, PRKCSH, FSTL1, CLEC3B, IGFBP6, INTS1, HNRNPR, GARS1, ZNF580, NR2F1,
ENTR1, ADARB1, SDC3, FKBP9, CDC42EP3, TPST1, FAM117A, C2CD5, ZBTB20, CROCCP2, KANK1, SAFB2, LRP8, MFAP2, SH3BGRL3, TGFBI, HMGN3, CLK2, SGSM2, ANXA5, SNRNP40, KDM5D, FXYD1, ALB, DNMT1,
MCOLN1, MSN, MGP, ARHGEF1, APOH, ODC1, TOX3, APOD, IPO9, SCGB1D2, SNRPA, SEMA5A, MFAP4, NPTX2, DAZAP1, ST3GAL1, TTR, ITGA8, CYTH1, NSMF, HDC, C1R, RXRA, INPP5A

Gene list: MXRA7
matrix-remodelling associated 7.  (NCBI Entrez Gene Database, 439921)
Link: https://ncbi.nlm.nih.gov/gene/439921
